CPC006 HCC515 6H-trichostatin a-10.0
Homo sapiens, Enrichr library LINCS L1000 Chem Pert

Set type: genes differentially expressed after treatment with a drug or compound
Resource: https://clue.io/

Up-regulated or higher (28):
- ACOX1 (acyl-CoA oxidase 1)
- ALAS1 (5'-aminolevulinate synthase 1)
- ANGEL2 (angel homolog 2)
- AP1S1 (adaptor related protein complex 1 subunit sigma 1)
- APAF1 (apoptotic peptidase activating factor 1)
- ARL6IP1 (ARL6 interacting reticulophagy regulator 1)
- BTF3P11 (basic transcription factor 3 pseudogene 11)
- CCDC144A (coiled-coil domain containing 144A)
- CCNA2 (cyclin A2)
- CD8B (CD8 subunit beta)
- COPS8 (COP9 signalosome subunit 8)
- CREB1 (cAMP responsive element binding protein 1)
- DDB2 (damage specific DNA binding protein 2)
- DICER1 (dicer 1, ribonuclease III)
- DNAH3 (dynein axonemal heavy chain 3)
- DPT (dermatopontin)
- H2AX (H2A.X variant histone)
- ITIH3 (inter-alpha-trypsin inhibitor heavy chain 3)
- ITM2B (integral membrane protein 2B)
- ITSN1 (intersectin 1)
- KIF18B (kinesin family member 18B)
- NPY (neuropeptide Y)
- NRG1 (neuregulin 1)
- PLS1 (plastin 1)
- PROS1 (protein S)
- PTPRC (protein tyrosine phosphatase receptor type C)
- VCAM1 (vascular cell adhesion molecule 1)
- ZNF586 (zinc finger protein 586)

Down-regulated or lower (57):
- DMAC2L (distal membrane arm assembly component 2 like)
- CHL1 (cell adhesion molecule L1 like)
- JMJD6 (jumonji domain containing 6, arginine demethylase and lysine hydroxylase)
- CASP6 (caspase 6)
- COMMD8 (COMM domain containing 8)
- ZNF232 (zinc finger protein 232)
- ELAVL1 (ELAV like RNA binding protein 1)
- ASGR1 (asialoglycoprotein receptor 1)
- SATB1 (SATB homeobox 1)
- DDX43 (DEAD-box helicase 43)
- KIF14 (kinesin family member 14)
- BIN1 (bridging integrator 1)
- LYRM1 (LYR motif containing 1)
- CDK5RAP3 (CDK5 regulatory subunit associated protein 3)
- ASB1 (ankyrin repeat and SOCS box containing 1)
- JPT2 (Jupiter microtubule associated homolog 2)
- GNPDA1 (glucosamine-6-phosphate deaminase 1)
- SGF29 (SAGA complex associated factor 29)
- RNMT (RNA guanine-7 methyltransferase)
- TCERG1 (transcription elongation regulator 1)
- TRMT5 (tRNA methyltransferase 5)
- CDC16 (cell division cycle 16)
- ADD3 (adducin 3)
- GABRR2 (gamma-aminobutyric acid type A receptor subunit rho2)
- FKBP14 (FKBP prolyl isomerase 14)
- UBE2L6 (ubiquitin conjugating enzyme E2 L6)
- ACTR2 (actin related protein 2)
- XBP1 (X-box binding protein 1)
- GRIN1 (glutamate ionotropic receptor NMDA type subunit 1)
- ALX3 (ALX homeobox 3)
- FAT1 (FAT atypical cadherin 1)
- KAT6A (lysine acetyltransferase 6A)
- APEH (acylaminoacyl-peptide hydrolase)
- FXYD7 (FXYD domain containing ion transport regulator 7)
- PCLAF (PCNA clamp associated factor)
- COMT (catechol-O-methyltransferase)
- E2F5 (E2F transcription factor 5)
- API5 (apoptosis inhibitor 5)
- BHLHE40 (basic helix-loop-helix family member e40)
- B3GALT1 (beta-1,3-galactosyltransferase 1)
- FAM149B1 (family with sequence similarity 149 member B1)
- FGFR2 (fibroblast growth factor receptor 2)
- DPF2 (double PHD fingers 2)
- CCL5 (C-C motif chemokine ligand 5)
- CISD1 (CDGSH iron sulfur domain 1)
- CFLAR (CASP8 and FADD like apoptosis regulator)
- CCL18 (C-C motif chemokine ligand 18)
- NUP93 (nucleoporin 93)
- METRN (meteorin, glial cell differentiation regulator)
- DUSP4 (dual specificity phosphatase 4)
- AKR1C1 (aldo-keto reductase family 1 member C1)
- SH3BP5 (SH3 domain binding protein 5)
- CACNB1 (calcium voltage-gated channel auxiliary subunit beta 1)
- SLF2 (SMC5/6 complex localization factor 2)
- ERAP2 (endoplasmic reticulum aminopeptidase 2)
- C2CD2 (C2 calcium dependent domain containing 2)
- TUBB6 (tubulin beta 6 class V)
